Gene set: CPC015 MCF7 24H-fluvastatin-10.0
Species: Homo sapiens
Database: Enrichr library LINCS L1000 Chem Pert
Set type: genes differentially expressed after treatment with a drug or compound
Resource: https://clue.io/

Up-regulated or higher (66):
ABCB6 ACO2 ACTL6B ADAM28 ADH5 AK2 AMACR ANKRA2 APOE ARHGAP28 ATP2B1 ATP6V0E1 ATXN7L1 BATF BET1 BHLHE40 BTN3A2 C1QA C1QB C6orf15 CACNG5 CARMIL1 CCND2 CCR3 CDKN2A
CGA CHD4 CHRDL1 CIZ1 CLN5 CLTA COL19A1 COPZ2 CR2 CTAGE11P DBP DSG2 DUSP22 DYNC1LI2 EI24 EPHX2 EPS8L1 ESM1 ESR1 ETV2 FBXO11 GLO1 IFNA2 MAPKBP1 MTMR7
NAXD NVL PNP PROS1 PSRC1 RAD50 RETREG2 SPDEF SPDL1 STUM SYNE2 TAF1A TBC1D1 TRIM13 USP14 ZWINT

Down-regulated or lower (43):
- ADAMTS8 (ADAM metallopeptidase with thrombospondin type 1 motif 8)
- ATF7IP (activating transcription factor 7 interacting protein)
- ATP6V1D (ATPase H+ transporting V1 subunit D)
- BCAR3 (BCAR3 adaptor protein, NSP family member)
- CCL27 (C-C motif chemokine ligand 27)
- CCL4 (C-C motif chemokine ligand 4)
- CD24 (CD24 molecule)
- CDK16 (cyclin dependent kinase 16)
- CDK5RAP3 (CDK5 regulatory subunit associated protein 3)
- CYP51A1 (cytochrome P450 family 51 subfamily A member 1)
- DAXX (death domain associated protein)
- DCAKD (dephospho-CoA kinase domain containing)
- DDX28 (DEAD-box helicase 28)
- DMWD (DM1 locus, WD repeat containing)
- EPOR (erythropoietin receptor)
- ERG (ETS transcription factor ERG)
- EVX1 (even-skipped homeobox 1)
- FEZ2 (fasciculation and elongation protein zeta 2)
- FOLH1 (folate hydrolase 1)
- GABBR1 (gamma-aminobutyric acid type B receptor subunit 1)
- GABRQ (gamma-aminobutyric acid type A receptor subunit theta)
- GAS7 (growth arrest specific 7)
- GJD2 (gap junction protein delta 2)
- GK (glycerol kinase)
- GPX7 (glutathione peroxidase 7)
- GRIA3 (glutamate ionotropic receptor AMPA type subunit 3)
- H2AC8 (H2A clustered histone 8)
- HUNK (hormonally up-regulated Neu-associated kinase)
- HUS1 (HUS1 checkpoint clamp component)
- IL17RC (interleukin 17 receptor C)
- KDM5B (lysine demethylase 5B)
- LHFPL6 (LHFPL tetraspan subfamily member 6)
- LSR (lipolysis stimulated lipoprotein receptor)
- MLLT11 (MLLT11 transcription factor 7 cofactor)
- NRCAM (neuronal cell adhesion molecule)
- OGDH (oxoglutarate dehydrogenase)
- PAFAH1B3 (platelet activating factor acetylhydrolase 1b catalytic subunit 3)
- SLC14A2 (solute carrier family 14 member 2)
- STAT5B (signal transducer and activator of transcription 5B)
- TBC1D13 (TBC1 domain family member 13)
- TSPAN4 (tetraspanin 4)
- TXNL4B (thioredoxin like 4B)
- WNT6 (Wnt family member 6)
